# CPC014 PC3 24H-s1053-10.0

Organism: Homo sapiens
Source: Enrichr library LINCS L1000 Chem Pert
Set type: genes differentially expressed after treatment with a drug or compound
Resource: https://clue.io/

Up-regulated or higher (183):
ACO2, ACOT9, ADAR, ADCYAP1, ADH5, AGRN, AHCYL2, ALDH3A1, ANKRA2, AOX1, AP1S1, APBA1, APOE, APPBP2, ARHGAP11A, ARHGAP19, ARHGAP22, ARID1A, ARSD, ASB4, ATF1, ATN1, ATP1A1, ATP5MJ, ATP6V0A1,
ATXN10, ATXN2L, AVEN, BBIP1, BIN3-IT1, BRCA2, BRD3OS, CA4, CACNB2, CALU, CAMK2B, CAPG, CAPN10, CAPN9, CAPRIN1, CASP1, CAST, CCDC144A, CCKBR, CCL18, CCND1, CDC14B, CDKN2D, CEP68, CFH,
CLCA2, CLEC16A, CLEC4A, CLOCK, CLPTM1, CLU, CMAS, CNMD, CNPY2, COL18A1, COL4A3, COPS7B, COPS8, CORO1A, COX7C, CRKL, CTAGE11P, CTSB, DBH, DCAF11, DCTD, DDX27, DDX31, DDX52, DHRS12,
DICER1, DKC1, DKK3, DLEC1, DNAH3, DNMT3L, DPM2, DPT, DTX2, EI24, EIF1AX, ELK1, EMG1, ENDOU, ENPP1, ENSA, EPHX2, EPS8, ESR1, ETV2, FAM182B, FBXO24, FEZ2, FNDC4, FOXC2,
FUT1, GBE1, GFAP, GFI1, GK, GNAI3, GNAQ, GOLGA1, GRK6, GTPBP8, GYPA, HDAC6, HEG1, HIC2, HNRNPH3, HTR5A, IDUA, IER3, IGFBP1, IL16, INPP4B, INTS3, IQGAP1, ISYNA1, ITGA2B,
ITGB3, ITSN1, KAZN, KCNAB1, KCNQ2, KIF18B, KIRREL1, L1CAM, LEPR, LHFPL6, MAP4K1, MIA2, MTF2, MTMR1, NEU2, NEUROG3, NOP14-AS1, NOX4, NOX5, NPAS2, NPBWR2, NR2F6, NR3C1, NRG1, NRXN3,
NUP62, OAT, OGFRL1, OR2B2, PAGR1, PLS1, PMM2, PMP22, PMPCA, PNLIPRP2, PPP6R1, PRAMEF11, PRCP, PSMA1, PTK2B, PTPRO, RARB, RPAIN, RRAGA, SMARCA4, SRCAP, ST3GAL6, SUB1, TAF4, TAF7L,
TCF20, TCF4, TCP11L1, TMEM97, UBE2C, UGT8, WASHC3, WASHC4

Down-regulated or lower (115):
ADAM5, ASGR1, FBXO11, CENPA, TPM1, ACTR5, GNPDA1, GAP43, ATP2A3, GUCY1A2, EIF4G1, LINC01565, B3GALT1, RPS6, FGF18, CROCC, LYRM1, ELF5, CR2, MROH9, AMD1, CAMK2G, CYP2A7P1, FKBP11, GDI2,
GBX1, UBE3C, APC2, JMJD6, UBE3B, GPR161, RPN1, CBS, IKBKE, PRR15L, C7, TMCO1, TUBB6, KCNK15, OXCT1, RECK, CDKL5, SH3BP5, DMAC2L, HLA-DMA, STAT5B, ARMC8, H3C8, SCRN1, IFNA2,
GNAS, LAGE3, TMEM267, RUVBL1, GAPDH, AMH, BMP1, GMIP, FBN1, C2CD2, ANXA5, GFI1B, DDOST, PCM1, TRAPPC6A, DCAKD, CHRNA4, CACNA1G, EED, FERMT2, H2AC8, HDGFL3, ARHGAP25, ENO3, HROB,
EHBP1, CARD10, ATG2B, CDK5RAP3, OGT, BAD, GINS1, ACTR2, ADGRE3, HNRNPC, CDKN1C, VPS72, GPX7, GTF2A1, ASB1, CASP3, DAXX, MAPKAPK2, FGFR2, COL5A1, SACK1E, PSME2, TPD52L2, TFDP1, ARIH2,
CAMLG, ZC2HC1C, TIMM17B, DNASE1L1, LSR, MYBL2, ASNS, APAF1, DGKA, ANXA2, FBXW7, ASMT, ALMS1, DEGS1, MYL9
